CRCGN016_MCF10A.WT.HP_24H:N05
Homo sapiens, Harmonizome dataset Carcinogenome Chemical Perturbation Carcinogenicity Signatures

glycidol 33.77 um perturbation at 24 h in MCF10A.WT.HP (Carcinogenome)

Set type: small molecule perturbation
Association: gene-small molecule perturbation associations by differential expression of gene following small molecule perturbation
Measurement: gene expression by L1000 assay

Increased expression (24):
MEF2C SPAG4 E2F2 AGR2 LPAR2 KDM5A PRR7 PDIA5 COMP CDKN1B RBM34 IL17B TIPRL GSK3B SATB1 GMIP RRP8 HOXA6 GRB14 PTPRS SKI GTF2A1 TRMT112 EAPP

Decreased expression (21):
PPP2R5E, MAPK13, HACD3, TXNDC9, HMG20B, NLRP4, REEP5, SNCA, TLK2, CIAPIN1, NRIP1, PEG10, SGK1, P4HTM, REV1, UNC50, TMEM131, SUPV3L1, EPB41L3, RAB32, RBM15B
